# CELF1

Organism: Homo sapiens
Source: Enrichr library LINCS L1000 CRISPR KO Consensus Sigs
Set type: genes differentially expressed after knockdown, knockout, mutation or overexpression of the named gene
Resource: https://maayanlab.cloud/sigcom-lincs/#/Download

Up-regulated or higher (247):
CLEC2B, ITGA6, ETHE1, CFH, GRB7, SLC12A2, CTTN, MSX1, CCN2, MRPL39, PIGP, MRPL42, S100A10, KPNA4, NUP37, CXCL12, ATG3, IGBP1, SLC1A1, HMGCS2, BHLHE41, RPRD1A, MRPS7, CALB1, ARL14,
HSP90AA1, ALOX5AP, PTGS2, FABP1, NAB1, ATP6V1C1, CHMP2B, PRTN3, AGPS, DMAC2L, CSTA, MYO1B, S100P, SLC39A14, ACP1, PDE4B, HCCS, SLC35A5, MUC2, REEP5, EIF4EBP1, STAR, GALNT12, TMEM204, CEMIP,
HSPD1, PRMT5, SPINK4, LY96, SLPI, AKAP12, MUC5B, NUDT9, CXCL8, RELB, SET, FABP7, GOLT1B, CXADR, DSG3, GPA33, DKK1, TMEM176B, JPT2, ELAVL1, LMO2, MRPL15, NDUFA8, RFC2, PSMA3,
MAGEA6, SLC2A5, LRP4, IL1R2, STN1, BMP6, BMP7, SOX17, CCN1, EAPP, MAB21L2, GSTP1, CIAO3, MAGEA3, EDN1, CXCL5, MNDA, APOLD1, FERMT1, S100A8, ACKR3, GRPEL1, CA2, BTG3, CEACAM6,
MMP12, GGH, ABLIM1, HOXB7, CLDND1, C7, STEAP1, CD200, SGK1, PEX2, RAPGEF5, GNAI1, ITM2C, KRT20, TCF21, MCTS1, PKP2, MNAT1, COLEC11, COPS7A, FABP4, TP53I3, ERG, BGN, CTSS,
GPX2, OXA1L, LASP1, HACD3, CD93, MMP3, FCGR3B, ATG5, MPO, MRPL18, PSMA6, DPYSL3, TFF1, PSMC3, TSPAN8, ATF3, MAGEA12, VWF, BMP4, RMDN1, DYRK4, BAALC, BRCA1, CRIP1, FDX1,
RGCC, EDNRB, MAP7, DAXX, KLK10, CASP4, CD34, CDH5, IFRD2, CEACAM5, ME2, RCAN1, EGR2, CEACAM7, S100A9, SERPINB5, PON3, POU4F1, PLPBP, CAV1, F2RL1, TCP1, HPGD, TCIM, ERAP2,
EGR1, TMEM14A, GSTO1, ATP10B, SERPINA1, EDN3, IL33R, SMAGP, FA2H, EVI2A, CXCL6, HBB, PSAT1, HSBP1, CLIC5, INHBA, SLC31A2, LYZ, MDFIC, IVNS1ABP, PRKCQ, ESRP1, UGT2B28, ELANE, STX7,
PI3, PCSK6, EIF5, FGFR2, TFF3, CAV2, FZD5, CRK, FOXG1, LGALS4, SCNN1A, EXOC5, FZD6, DCTN4, ANXA1, NRN1, MAL, TCN1, SPARCL1, CASP10, ALDH1A1, MTUS1, DAZAP2, SRPX2, NCK1,
SPRR3, GSTA1, CLCA1, ENPP2, GLUL, TMPRSS4, PDZK1, KRT13, NEDD9, GJA1, TMEM176A, PBK, CALCRL, PTH2R, MRPS28, PPA1, PWP1, MMP10, COMMD10, ANXA3, S100A12, DEFA5

Down-regulated or lower (245):
ACSL3, JAG1, VEGFA, GTF3C1, ARHGAP17, PLAAT4, NOTCH2NLA, IFIT1, KRT14, IGFBP1, ISG15, TTC39A, SLC4A2, TIMM22, MEIS2, ALDH3A2, WT1, TLK2, OAS1, NUMA1, CHRDL1, STK26, RBPMS, CYP1B1, EMP3,
SAFB2, NAV2, ADARB1, ZSWIM8, ALDH7A1, DES, CKM, RAB8A, ZNF331, XAF1, RAP2A, EML3, IGFBP5, PEG3, HSPB1, PCP4, ACSL1, TBL1X, NAPA, SIX2, PPP1R1A, GALNT11, TPSB2, NPTN, KDM5A,
TSPYL5, PEG10, NISCH, STEAP3, NFIC, THBS1, OBSL1, NVL, FADS1, HLA-DQA1, LDOC1, NBPF10, RERE, MAP9, OSBPL8, DEGS1, SMYD3, SQLE, FADS2, PTK7, THOC2, PLCB3, PDLIM3, DPYSL2, COL4A5,
TUBB2A, MACROD1, ATP2B4, UBE2L6, TRIB2, KDM5D, AKR1C2, LMNA, MAN1C1, TMX4, LGALS1, OAS3, NRIP3, PBX3, AZGP1, TGM2, IRF7, SFN, STK38, MX2, TFPI2, HERC6, BLNK, HOXC10, TNC,
SUCO, PHLDA2, TXLNA, MINK1, RTN1, REEP1, SYNE1, PLEC, GNAS, UBR4, PDPK1, RNF167, G6PD, ZBTB38, GSDME, PHACTR2, PFKM, ZFP36L1, IGSF3, KANK2, PTP4A2, PHACTR1, IFIT3, CTSH, TUBA4A,
ZNF512B, RSAD2, MBP, LYN, SLC38A1, BRD4, MAGED1, ERBB2, PLK2, PDE10A, GAL, SLC24A3, TOB1, EIF1AY, LY6E, BST2, FTH1, CKAP4, GPX3, PLD3, APLP2, ATP7A, RPRD2, PRKAR1A, FN1,
COG7, PDLIM7, RTN2, CA12, DDX60, AMIGO2, ACADVL, MLLT3, PLAAT3, LITAF, KCND3, JCHAIN, PTP4A3, DLK1, TM7SF2, ALDH4A1, CPM, AGAP1, FASN, ARHGEF12, HERC5, PDGFC, DENND5A, TRPS1, PIK3R1,
REC8, TMEM158, MX1, DDX3Y, HNMT, SSBP2, ARMCX1, TGFBI, DUSP5, COL9A2, IFI6, MICAL1, ADAM9, NBEA, ADAR, SOAT1, SCUBE2, DCLK1, EREG, NEFH, ZNF91, IFI44L, SOWAHC, TIMP3, COL4A6,
EDNRA, CFB, KIAA0513, NCDN, APOBEC3G, NFAT5, EFNB2, APOD, GLS, VTCN1, EHMT2, ENC1, PLIN2, SIDT2, ZZEF1, WASL, GNA11, P4HTM, CRLF1, LPL, PRKCB, LAMB1, IRF9, ABAT, COLEC12,
PIKFYVE, NNAT, ABCC3, NPY, CKB, PTN, PMP22, COCH, PRKAR2B, IFI44, SVIL, RXRA, SGSM2, LGALS3BP, RPS4Y1, PARP12, SMARCA4, SDC3, NCOA3, CDC20
